Gene signatures from one study (part 2 of 4)
Organism: Homo sapiens
Source: MSigDB 2026.2.Hs, chemical and genetic perturbations

735 genes: AAR2, ABCA3, ACAD10, ACSS2, ACTR1A, ACY1, ADCY7, ADD1, ADGRE5, ADO, AFG1L, AGAP1, AGAP3, AGPAT3, AGTRAP, AHDC1, AIM2, AIMP2, AJUBA, AKIRIN2, AKR1C1, ALG3, AMBRA1, AMIGO2, ANK3, ANKIB1, ANKS1A, ANKS3, ANTXR2, ANXA7, AP1G2, AP2A2, APOL4, AQP10, ARHGAP21, ARHGEF11, ARHGEF2, ARHGEF39, ARHGEF7, ARID5B, ARL6IP1, ARRDC1, ARVCF, ASPM, ATF6B, ATG4B, ATP2B4, ATP6AP1, ATP7B, ATP8B3, ATP8B4, ATXN2, AURKA, AXL, B4GALT5, B4GAT1, B9D1, BACH2, BAG3, BAZ2A, BCAT2, BCKDK, BCL2L13, BIRC5, BRD8, BRF1, BRMS1, BUB1, C20orf96, C6orf62, C8orf82, CAB39, CACNA1I, CALM2, CAPN1, CARD8, CASP8, CBL, CBX6, CBX7, CCDC120, CCDC134, CCDC167, CCDC57, CCDC61, CCDC85C, CCDC86, CCDC88C, CCNB1, CCNB2, CCND1, CCNF, CCSAP, CD55, CD59, CDAN1, CDC25B, CDC37, CDC42BPA, CDC42EP2, CDCA8, CDIPT, CDK19, CDK2AP2, CDYL, CELSR3, CENPA, CENPE, CEP164, CEP44, CEP70, CERK, CHRNB1, CHST2, CKAP5, CKS2, CLCN5, CLDN11, CLIP1, CLUH, CMIP, CNNM2, CNOT12, CNTROB, COL4A2, COMMD7, CR1, CR2, CRADD, CRCP, CRTC3, CSMD1, CSNK1E, CSNK1G1, CSRNP2, CSTPP1, CTBP1, CTNND1, CTSH, CTU1, CYTH3, D2HGDH, DAG1, DAPK2, DAZAP1, DBF4B, DCAF11, DCAF6, DCAF8, DCTN1, DCTN3, DDX10, DDX54, DELE1, DENND5A, DEPDC1, DEXI, DGAT1, DHPS, DHX34, DIP2B, DLGAP5, DNAAF2, DNAAF3, DNAAF5, DNM2, DNMT3B, DPAGT1, DPH1, DPH2, DTX2, DUSP18, DVL1, DVL3, DYNC2I1, E2F5, ECE2, EEF2, EEIG1, EFNA4, EHD1, EIPR1, EMC9, EML3, ENC1, ENTPD6, ENTR1, EPHB6, EPS15L1, ERBB2, ERCC1, ERCC2, ERF, ERG28, ESRRB, EXOC7, EXOSC7, EZR, FAABTP, FADS1, FAM110A, FAM117A, FAM3A, FAM43A, FAM53B, FBH1, FBXO31, FBXO6, FCGR2A, FCRLB, FCSK, FDXACB1, FGF5, FHL3, FHOD1, FIBP, FIS1, FLNB, FLOT1, FLYWCH1, FOXJ2, FOXK1, FPGS, FRAT2, FSCN1, FTSJ1, FURIN, FZD2, FZR1, G2E3, G6PC3, G6PD, GABBR2, GAD1, GAK, GALK1, GALM, GAS2L3, GATA1, GBA1, GDPGP1, GEMIN2, GGT7, GID4, GIPC3, GLG1, GOT1, GPATCH2L, GPR108, GPSM2, GRAMD4, GRB10, GRIN2D, GRK6, GSS, GTSE1, HAGH, HAX1, HDAC7, HERC2, HERPUD2, HEY1, HIC2, HIF1AN, HINT3, HMG20B, HMGB3, HMMR, HNRNPA0, HOOK2, HOXB2, HOXB4, HOXB9, HP1BP3, HSD17B7, HSPA1A, HSPA1B, HSPA6, HSPBP1, HSPG2, IER5L, IFT122, IFT140, IFT172, IFT46, IGHMBP2, IKBIP, INO80B, INTS15, INTS3, IPO13, IQSEC2, IRAK1, IRF2BPL, ISOC2, ISYNA1, ITGA5, ITGB5, ITPKC, ITPR1, IVD, JARID2, JPT1, KAT2A, KATNA1, KCNH2, KCNH4, KCNJ8, KCTD2, KDM2A, KDM4A, KDM4B, KDM4D, KDM5B, KDM8, KIF13A, KIF14, KIF20A, KIF26B, KIF3B, KIF4A, KIF4B, KLC2, KLF16, KMT5B, KNSTRN, KPNA2, KRI1, KRT18, KXD1, LCP2, LIPT2, LMBR1L, LMO7, LMTK3, LRCH4, LRP10, LRRC41, LRRFIP2, LRWD1, LSG1, LSM10, LTBR, LYL1, LYN, LZTR1, MAEA, MAF, MAN1B1, MAP2K2, MAP3K10, MAPKAP1, MAPKAPK2, MAPKAPK3, MATN1, MAVS, MAX, MCRIP2, MCRS1, MED12, MED13L, MED27, MEN1, METAP1D, MEX3A, MFSD12, MGAT3, MICA, MICAL2, MICALL1, MID1, MIF4GD, MIGA2, MIIP, MITF, MKNK1, MKRN2, MLLT11, MLXIP, MMACHC, MOB3A, MOGS, MPST, MPV17L2, MRPL4, MRPS26, MRTFA, MTA1, MTCL2, MUC19, MVD, MVK, MYPOP, NABP2, NACC2, NARF, NAT9, NAV1, NCAPD2, NCBP2, NCK2, NCOA3, NDE1, NDST1, NDUFS2, NECAP2, NECTIN2, NEK2, NEU1, NEURL1B, NFATC4, NICN1, NLK, NOA1, NOB1, NOL7, NOP16, NOS3, NOSIP, NOTCH1, NR1D1, NRARP, NRROS, NRXN2, NUDCD2, NUDT13, NUDT2, NUDT4, NUTM2D, ODF2, OPLAH, OTUB1, PABPN1, PACC1, PAFAH2, PAK4, PAN3, PARD3B, PARP3, PBX2, PC, PCF11, PCGF3, PCMTD2, PCYT2, PDE4A, PDE4DIP, PDIA4, PDXK, PEF1, PEMT, PER1, PFKFB2, PFKFB4, PGLS, PHACTR1, PHF21A, PHF23, PHF7, PHLDB3, PIAS3, PIF1, PILRB, PIMREG, PISD, PITPNM1, PITPNM2, PKN1, PKP3, PLA2G3, PLEKHG4, PLK1, PMVK, PNKD, PNPO, POLG2, POLL, POLR1C, POLR3GL, POLR3H, POMT2, POR, PPARD, PPFIA3, PPIP5K1, PPM1H, PPME1, PPP1R10, PPP1R11, PPP2R5A, PPP2R5D, PPP6R2, PQBP1, PRDM10, PRICKLE3, PRKCB, PRKD2, PRMT5, PRPSAP1, PSMD13, PSMD3, PSRC1, PTDSS2, PTGES2, PTPN23, PTPN9, PTRH1, PTTG1IP, PWWP3A, PYCR1, PYM1, QTGAL, QTRT1, R3HDM4, RAB31, RAB40C, RAB4A, RANGAP1, RANGRF, RAP2B, RAPGEF1, RASA3, RASSF1, RBBP6, RBM20, RCC1, RCOR1, RCSD1, REEP4, REPIN1, RERE, RFNG, RFX5, RGP1, RNF10, RNF169, RNF19B, RNF216, RNF26, RNF43, RNF44, RNF5, RNH1, RNPEP, RP9, RPP38, RPS6KA4, RPUSD3, RRS1, RSAD1, RUMY2, RUNX2, RUSC2, RUSF1, RUVBL2, RXRB, SACK1G, SAFB, SAMD4A, SAPCD2, SCAND3, SCAP, SCARB1, SCLT1, SERPINB6, SERTAD1, SESN2, SETDB2, SGO2, SGPL1, SH2D3C, SHKBP1, SIGIRR, SIL1, SIRAL2, SIX5, SKI, SLC11A1, SLC24A1, SLC25A22, SLC25A35, SLC26A2, SLC27A4, SLC2A14, SLC2A3, SLC39A11, SLC39A3, SLC45A4, SLC6A6, SLC9D1, SLCO2B1, SMARCAL1, SMTN, SNAI3, SNX1, SNX29, SNX33, SNX9, SORT1, SOX12, SOX15, SPATC1L, SPDL1, SPHK2, SPTBN1, SPTBN2, SRF, SSNA1, ST7, STIM1, STK17B, STON2, STX3, STXBP1, STXBP5, SUFU, SUN2, SURF4, SYMPK, TACC3, TANGO6, TARBP2, TBC1D22A, TBC1D25, TBX1, TCEANC2, TDRKH, TEAD2, TESMIN, TFE3, TFR2, TGIF2, THADA, TIPE1, TKFC, TLN1, TLNRD1, TMBIM1, TMEM129, TMEM150B, TMEM161A, TMEM184B, TMUB1, TMUB2, TNFRSF12A, TNIK, TNIP1, TNNT1, TNRC18, TOMM34, TP53BP1, TRABD, TRAPPC12, TRIB1, TRIB2, TRIM27, TRIM4, TRIM41, TRIM47, TRIM5, TRIM59, TRIM65, TRIM8, TRIP6, TRMT10B, TRMT61A, TROAP, TSC2, TSKS, TSSC4, TST, TUBA1C, TUBB6, TXNDC12, UBAC2, UBALD2, UBE2G1, UBE2O, UBE2R2, UBE2S, UBL7, UBTF, UBXN6, UCKL1, UIMC1, UNC13D, UNC45A, USE1, USP19, USP36, VANGL1, VASP, VPS28, VPS37B, VRK3, VSIG10L, WBP1L, WBP2, WDFY2, WDR46, WEE1, WNT5B, WRAP53, WRNIP1, WT1, YDJC, YIF1B, YIPF2, YPEL1, YTHDC1, YWHAG, ZBTB12, ZBTB22, ZDHHC18, ZKSCAN5, ZMAT1, ZMIZ1, ZMIZ2, ZMYM1, ZMYND8, ZNF165, ZNF296, ZNF3, ZNF48, ZNF593, ZNF746, ZNF768, ZNF771, ZNF783, ZNF786, ZNF850, ZSCAN2, ZSCAN29, ZSCAN5A, ZSWIM4
These are: Genes whose expression fluctuates during the cell cycle (pVal < 0.05) and peaks in G2/M (G2/M) in K562 Source: TableS2_CCExpression.xlsx.
Set name: PULVER_FOREY_CELLCYCLE_PEAKING_G2_M

384 genes: ZNF397, GET1, TCF7L2, CACNB3, KIN, OSBPL7, MMADHC, FRK, CASD1, EXOC3L4, PLEKHA8, IFNGR1, NEXN, SGK3, SP110, ZNF354B, WFS1, AKAP5, PAQR4, G3BP2, ZMYM5, TLCD5, TSPYL4, SLC36A1, ITPKA, ALG10B, SLC44A5, LUZP1, SMPD1, ZBTB47, CSPG5, TMX3, OTX1, GPRIN1, B4GALT4, CYTH1, DPY19L3, ZBTB41, PTBP2, BMF, MLEC, TICAM2, GYPB, ATP5IF1, CARD6, PABPC4L, LETM2, C6orf163, PRXL2C, RPRD1A, TXNL4B, HOXD8, ATP6V1H, SLC49A4, SLC31A1, YAE1, PLCB2, BRSK2, SRRM3, DNAI4, GLMN, PEX2, AVIL, EIF2AK2, IL12RB2, ZDBF2, RBM43, C9orf85, ZNF490, ZNF66, ST20, ELMO2, TANK, MYORG, MICOS10, TMEM86A, ZNF527, TAF13, PIK3R4, STARD5, KCNT2, PNPLA7, PRSS45P, CASP3, SERINC1, NAPG, TPMT, DACT3, FNBP1L, KLHL28, EXOC3-AS1, RAB40B, SFN, RPL3L, PPA2, ZNF563, NABP1, UNC119, ZNF629, ARHGEF40, DLG2, KHDC4, PNPLA4, PREX2, CFAP210, MIR497HG, TMEM38A, MOAP1, CILP, IL13RA1, SMCR8, CHCHD7, FASTKD3, ZNF347, NXPE3, RNPC3, PDIA3, NPTN, PACSIN1, RAB38, SAMD9L, PTK7, DOK3, TMEM263, ATP6V1C1, DDX60L, ZNF552, MAGEC2, KIF13B, UPRT, CCNO, IGSF11, NOD1, ZNF200, DHRS9, TSGA10, LIG4, TDRD7, DIS3, GPR61, ATG14, SLC15A2, FKBP9, SMIM8, CCDC184, PPP1R3D, ZNF789, C1orf198, IGSF10, IL18BP, MAP2K3, ST3GAL5, ZBTB49, ZNF841, METTL21A, SELENOP, SLC29A4, MUC4, ECT2L, SLFN14, SPMIP8, IPMK, TMEM167A, ZNF396, PLSCR2, ZFHX2, ANKRD42, ZNG1F, IL1R1, CYP26A1, TRIM26, LRRC20, TMEM144, ABHD17C, SLC9A2, GRK4, TSPAN15, TOGARAM1, SCARB2, GALNTL6, ZNF254, FEZ2, ACADSB, CERT1, TAFA2, ALKBH6, RNASEL, FAM8A1, NOTCH3, WHAMM, GFI1B, NDUFC1, ZNF208, PGM3, PIK3R1, ZMYND19, IMPACT, CHPF2, PPP1R16B, AZIN2, STAP1, ANO7, GPR158, BICDL1, DYSF, ZNF69, ZNF687-AS1, SPAG6, TMEM87B, RMND1, PDP1, IRS2, ZNF675, KREMEN2, IMPA1, ZNF341, MRAS, HS2ST1, MAP3K13, SLCO1A2, ZNF91, SLC66A3, ANKMY2, ROBO4, ZNF34, IFNGR2, CAPN7, REL, CDC26, UNG, SLC39A6, PCDH1, SAR1A, ERV3-1, GK5, SCG2, MBTPS2, STX1B, NPL, ISY1, PCDHGA2, LRRC32, PPM1M, CYP4V2, KDM1B, FSD1L, RWDD2A, BIRC3, OSBPL2, SNRPB2, ZNF334, C10orf105, CCZ1B, RO60, RBM4, RUNDC3A, GVQW3, ZDHHC1, ZNF736, NUAK2, ST8SIA1, PTGS1, FAT2, APOA4, NR2C2AP, STK31, MLYCD, PHTF1, ZNF599, CDNF, SETD9, SLC23A2, NAGK, TTPAL, ZNF44, SLC35E3, NPC1L1, ODF2L, CORO6, TM6SF1, GDF9, ENAH, CCDC186, MED31, UQCC6, HPS5, MAGEC1, KLHL2, GORAB, LAMP1, ZNF845, SMARCA1, DMTF1, JMJD7, ZNF345, CLCN2, WIPI1, TIMM10B, MPP3, GOLT1B, LVRN, ZC3HAV1, HECW2, AP3B2, ZNF84, SLC25A16, ZNF430, SDF2, NMU, NRTN, LDAF1, TSPAN13, MAP9, MEIS1, ZNF417, RIPK2, C18orf32, ACBD5, MPPE1, SLC27A3, ITGB1BP2, CPEB4, HERC4, FBXO33, LTB4R, CCDC126, CYB5A, ZNF514, RNF103, HILPDA, CES3, IZUMO1, DUSP3, BMP8B, IL18, ZNF136, PCBP4, RDH14, LPCAT4, ARHGEF17, ABCG2, GPR146, LY6G5B, ZNF778, UBE2V1, SLC25A46, ZNF791, XKR3, KLHL15, MFSD8, MITD1, CD80, AMZ2, TPCN2, BEND2, DIPK1A, LYVE1, CD83, ARL4C, RASGRP1, VPS11, RASA1, GPRASP3, MIP, DRAM1, FBXO41, RHOQ, GPR137C, ECHDC3, FICD, B3GNT4, FAM120C, ZNF846, PCYOX1, MAGEH1, TENT5A, TAS2R5, IPPK, VSIG10, CHRM4, LGR4, FAM222A, FAM114A1, ABHD18
These are: Genes whose expression fluctuates during the cell cycle (pVal < 0.05) and peaks in late G1 (lG1) in K562 Source: TableS2_CCExpression.xlsx.
Set name: PULVER_FOREY_CELLCYCLE_PEAKING_LG1

545 genes: MOB3C, SIPA1L3, TMEM43, SLC41A1, PRSS57, GTF2E2, NAA30, NIBAN2, IP6K2, VAV1, PRF1, CCDC32, YKT6, HAS1, TAF12, NFS1, SLC60A2, MRAP2, WDR90, BCL9L, SSH1, ZNF641, EGR3, PLEKHA4, GALNS, MED10, TPRN, TMT1A, RGS9BP, PLPP7, CDC42BPB, HDHD3, RASIP1, COMT, LZTS2, ARHGEF6, ZFYVE28, MC1R, PLEKHO2, FCGR2B, ARMC7, OPRL1, MYD88, LBHD1, SLC75A1, SLC35C1, CAPN12, GIPC1, STING1, PRMT2, LMOD1, DAPK1, CRTC2, KCNE3, ANKRD62, NDUFA10, KCNN4, NCKAP1L, MPZL1, TBC1D9B, PLIN3, WFIKKN1, ZNF512B, ZFP64, RABEPK, RABEP2, IFI6, APC2, CYB561, STX16, CHKA, UBALD1, CYBRD1, EML2, IL27RA, KLHL18, SSU72, DLG4, ABTB2, BATF2, POMT1, CDK8, FHIP2B, SMAD3, EXD2, PTHLH, MEF2D, KDM7A, ABHD17A, PIK3CG, COL9A2, ZSCAN32, CCDC116, F12, TMEM217, WDR37, TRAFD1, PEX6, HOXB3, HSD3B7, SH3BP5, ZNF728, ZNF669, SMOX, SAT2, C3orf18, MYEF2, LAMB2, WDR81, RTN2, LCA5L, THEMIS2, SPA17, MTMR14, FOS, SIAE, TMEM63A, FN1, JADE2, ZNF416, GRINA, MXD4, TAMALIN, ZXDB, PACS2, MOK, LRRC27, HDC, TNK1, MAP3K3, LRIT3, MINDY1, EVI5, SLC25A38, USP38, MOSPD3, ANKRD13D, SIDT2, HPCAL1, MAPKBP1, CEP104, SHISA5, DNAAF9, CSF1, BCORL1, PYCARD, PRKCA, MNT, NPAS1, GPR107, CRELD1, PHLDB1, RARG, ORMDL3, SIRT2, LRSAM1, TRPV2, IRGQ, RAB29, ACAA1, C1orf167, P2RY11, COL15A1, SUPT5H, DBP, RNF207, ZKSCAN3, SLC12A9, IDUA, PLPPR3, WASHC2C, TMEM63B, TAGLN, LIMA1, ZNF169, DLK1, WDR59, CAVIN1, ATP6V1B2, LACTB, PPP1R3B, RAPGEF3, PCED1B, TNNI3, TMEM134, NUBPL, TBKBP1, P2RX1, ZBTB46, ZNF496, TRAF3IP2, DDAH2, ZNF382, DGKA, SALL2, LIME1, ANXA4, HLA-E, NBPF1, SLC27A1, ITPKB, NCF2, CLSTN3, PREB, RAC2, KALRN, AMHR2, XKR8, ICAM1, ZNF174, SGSM2, PIK3CD, GAS2L1, SNAPC4, BAIAP2, EGF, RPS6KC1, PRR11, CTSS, CAPN2, GBE1, ARL8A, ENTREP3, ZNF266, SPI1, POLM, PRR7, ZNF358, ZNFX1, CDK7, PAQR7, PYURF, PDLIM4, CRAT, ERMARD, CDC20, DOCK6, IQCE, PXN, BTBD2, GBGT1, TOB2, UBASH3A, GNB1L, STAT6, ZNF304, TMEM187, NUTM2B, TMEM127, ZFP82, ALPK1, JUP, CLBA1, TJP3, OSGEPL1, COG7, ZNF74, ZNF319, DOK2, POMGNT1, SGK1, KCTD21, ZNF426, CD44, ZNF805, FNDC3B, RASGEF1A, ANKRD16, FAM220A, NIPSNAP1, ZNF275, DNASE1, NHERF2, EIF2B4, CARM1, PELO, TNK2, ZNHIT1, CREB3L1, THAP3, RARA, CMTM3, TLE6, TXK, GRB2, UQCRFS1, PACS1, IL17RE, ANKRD52, OS9, THBS3, MXRA8, MICALL2, METTL8, RETSAT, PPM1F, HYAL1, GPRC5C, NTHL1, PBXIP1, S100A13, DPH5, PLEKHB2, ZNF134, AFG2B, KCTD11, DNAJB6, HYOU1, MKRN1, STX18, ALAD, FBXO44, ARHGAP39, CFAP36, EFNA1, LNP1, PORCN, VIM, CCS, NPEPPS, NCDN, MEAK7, PWWP2B, AMPD2, LRRC56, NLGN2, DAGLB, FNBP1, RGS19, ABCB1, TUBB2A, SLC16A3, ZNF579, ZFP92, HEXIM1, EPN2, MAST3, RAPGEFL1, FTCD, TGM2, MAP1A, VIPAS39, CAMK2G, SMYD3, STAT2, ZKSCAN8, KRT19, ZNF586, TRIM69, CUL7, DEF6, PIK3IP1, SLC39A14, GTF2E1, B3GNT2, DBN1, ATRN, FAM78B, QRICH2, PTPRJ, PRRT1, LRFN1, ATXN7L3B, CPNE1, BBOF1, MAP7D1, ANXA1, ZDHHC24, STXBP2, GORASP1, RILPL2, RALGDS, THRA, DRC4, ZNF701, BTN3A2, SUSD2, SLC9A5, TEP1, GYS1, TMEM150A, ABCC10, ZNF317, TRAPPC3, KCNN3, AAK1, MMP19, MAP4, DRD2, TENT5B, CASKIN1, SGSH, CLEC11A, RAB11FIP3, PLTP, CERCAM, SMAGP, NOL3, ZFP41, NEIL2, PTTG1, MARCHF8, POLR1H, VCL, RYR1, PRAME, DPCD, MYRF, SDF2L1, CLIC1, LIFR, RTL10, LMNA, LRFN4, PSMF1, MAP2K5, FOXO4, TLE2, NT5DC4, GSPT2, MBTPS1, DLGAP4, SH3PXD2A, PTPA, ORAI2, ZDHHC9, DNAJC18, AMH, ARHGAP27, PI4K2A, TRMU, KIT, PPP2R5B, MARK4, RITA1, CACNB1, SRC, QPCTL, QPRT, ERN1, SYS1, MCRIP1, KCNJ14, CYTH4, TESK2, ARHGAP25, GCC1, KCTD13, STX6, PRDM15, USP35, MGRN1, ARRB1, IRAK2, GHDC, SIN3B, FBXL19, APBA2, TRIM3, TMEM164, STYXL1, ZFAND3, GCNT2, FMNL1, FAAH, FADS3, NRBP1, MLF2, RAPGEF2, SNAI1, ADAMTSL5, CBARP, RAB3IL1, MTFR1L, EDEM2, MVB12A, KLC3, TULP4, GFOD2, DRG2, RHOB, TMEM41A, TBC1D13, ERGIC1, MARCHF2, LAMTOR2, NUDT19, ZNF559, ROBO2, DIPK1B, TUBA1A, EHMT2, PLEKHH1, XIRP1, CBFA2T2, RNF149, CDPF1, UBTD1, CDKN3, DLX2, ZNF550, CDK5, LRG1, LASP1, ACSM3, UTF1, PDCD6, SHROOM1, MED18, CAMKK1, PLAU, SPATA2L, EPAS1, HEPH, LGALS1, USH1G, TNIP2, PDGFA, ARID4B, USP40, PRX, CIB1, AAMDC, SDC3, GPKOW, ZNF561, ZNF160, SAMD10, ERBB3, HMOX2, ATF7-NPFF, RTKN, BABAM1, CEMIP2, NELFA, AHNAK, SLC25A43, FLYWCH2, UAP1L1, GIT1, C1orf174, BAK1, AKR1C3, ZNF571, SEMA4G
These are: Genes whose expression fluctuates during the cell cycle (pVal < 0.05) and peaks in early M (M) in K562 Source: TableS2_CCExpression.xlsx.
Set name: PULVER_FOREY_CELLCYCLE_PEAKING_M

729 genes: ABCD3, ACAA2, ACHE, ACKR1, ACO1, ACP2, ACSBG1, ACVR2B, ACYP1, ADAMTS3, ADCY1, ADNP2, ADRA2C, AGK, AIF1L, AK3, AKAP11, AKR1E2, ALDH5A1, ALG9, ALKBH1, ALMS1, ANKH, ANKRD36C, ANTXR1, AOPEP, AP1S2, APLP1, AQP11, AQP3, ARHGAP24, ARHGAP44, ARHGEF16, ARL13B, ARSB, ATAD2, ATAD5, ATG4D, ATL3, ATP11C, ATP1A1, ATP2A1, ATP6V0B, ATP6V1A, AUNIP, B3GLCT, BAIAP2L1, BARD1, BAZ1B, BBIP1, BCL7B, BCLAF1, BIN1, BLM, BRCA1, BRCA2, BRD3, BRIP1, BRME1, BRPF1, BUD13, C18orf54, C19orf47, C2CD5, C2orf42, C2orf68, C3orf52, C4orf46, CA1, CABLES2, CASK, CASP2, CASZ1, CC2D2A, CCDC14, CCDC15, CCDC50, CCDC93, CCHCR1, CCP110, CDC23, CDC45, CDC5L, CDC7, CDCA7L, CDK14, CDK2, CDK2AP1, CDKN1A, CDS2, CDT1, CDYL2, CENPH, CENPK, CENPM, CENPP, CENPQ, CENPS, CENPU, CEP152, CEP290, CEP57, CEP78, CERS6, CFAP119, CFAP20, CHAMP1, CHD8, CHEK1, CHSY1, CISH, CLGN, CLK2, CLN8, CMKLR1, CNN2, CNOT10, CNTN5, COCH, COL14A1, COPS3, CPNE8, CPSF7, CPVL, CS, CSRP2, CTDSPL, CTDSPL2, CTHRC1, CTNNAL1, CTPS1, CYB5R2, CYB5RL, DAND5, DCAF1, DCUN1D4, DDB2, DDIAS, DDX11, DDX19A, DDX46, DDX55, DEK, DENND6A, DEPDC5, DEPDC7, DERA, DERL3, DEUP1, DGKH, DHFR, DHX35, DIPK2A, DLST, DMC1, DNA2, DNAH3, DNAJC21, DNAJC9, DNMT1, DPF3, DPY19L1, DSCC1, DSN1, DUSP15, DUT, DYNC1LI2, DYRK4, E2F7, E2F8, EDRF1, EHD3, EIF2B1, EIF2S1, EIF4E3, EIF4EBP2, EIF5, ELOVL7, EME1, EML5, EMP2, ENOPH1, EOGT, ERLIN1, ERMAP, ESCO2, EXO1, EXOG, EZH2, FAM111A, FAM161A, FAM219A, FAM76B, FANCA, FANCB, FANCG, FANCM, FARP1, FAT1, FCGR3A, FECH, FEN1, FERRY3, FGF13, FIBCD1, FIGNL1, FIRRM, FNIP2, FOXD2, FOXN3, FOXO1, FOXRED2, FRMD6, FTO, GADD45A, GAL, GARRE1, GDF15, GGA2, GGH, GINS1, GINS3, GINS4, GK, GLIPR2, GLUD1, GMNN, GNAZ, GPAT2, GPD1L, GPN3, GPR160, GRPEL2, GSTCD, GULP1, GUSB, GYG1, GYG2, GZF1, H1-3, H1-4, H2AC1, H2AC11, H2AC13, H2AC6, H2BC1, H2BC11, H2BC13, H2BC18, H2BC21, H2BC26, H2BC5, H3-4, H3C12, H3C13, H4C3, H4C8, HACD2, HAUS1, HAUS3, HECTD2, HEG1, HEMGN, HEPACAM2, HERC3, HES4, HEXB, HEYL, HMGN1, HMGXB4, HNRNPAB, HPRT1, HSPA12A, IBA57-DT, IDH2, IFT25, IGF1R, IGF2R, IL12RB1, IL6, IMMP2L, IMPA2, ING3, INPP5B, IPO5, IPO7, IPO9, IRAK1BP1, ISOC1, ITGB3BP, ITM2C, ITPR3, JADE3, JAM3, KANSL2, KAT14, KAT2B, KAT7, KATNAL1, KBTBD13, KBTBD4, KCNJ11, KCNS3, KCTD3, KDM4C, KIAA1549, KIF16B, KIF21A, KIFAP3, KIFBP, KLF15, KMT2A, KNTC1, LANCL1, LCA5, LCMT2, LCOR, LEF1, LIN54, LMF2, LMO4, LNPK, LPGAT1, LPIN2, LPL, LRP4, LRRC40, LRRC45, LRRC57, LRRC61, LSM11, LYST, MAJIN, MALT1, MAN1A2, MAN2A1, MAP3K21, MAP3K5, MAPDA, MAPK1IP1L, MAPK8, MAPK9, MASTL, MATCAP2, MCM7, MCM8, MCUB, MDM2, MED14, METTL17, MEX3D, MGAT4A, MICB, MIR9-1HG, MLH1, MND1, MNS1, MOCS1, MOCS2, MORC4, MPP2, MPP7, MRE11, MSH2, MTBP, MTHFD1, MTMR1, N4BP2, NAA16, NAA50, NAP1L4, NASP, NCALD, NCAPD3, NCBP3, NCOA2, NDOR1, NECTIN1, NEDD1, NEDD4, NEDD4L, NEK1, NETO2, NFX1, NHLRC2, NOS1AP, NR2C2, NRM, NSD3, NSMCE4A, NT5DC1, NTAQ1, NUDT21, NUDT7, NUP155, NUP160, NUP214, NUP43, NUP58, NUP62, NUP62CL, NUP85, NXPH3, OAS3, ONECUT2, OR6A2, ORC1, ORC3, ORC6, OSBPL11, PABIR3, PAICS, PAK1, PARD3, PARP2, PARP4, PAXIP1, PBLD, PBX3, PCDH9, PCLAF, PCNX1, PDCL, PDE1C, PDK3, PEAK1, PGAM1, PGM2, PGR, PGRMC1, PHF10, PHIP, PI4K2B, PIDD1, PIP4P2, PKMYT1, PKNOX1, PKP2, PLAG1, PLAGL2, PLCG1, PLEKHG2, PLEKHG3, PLPP2, PM20D2, POC1B, POGLUT2, POGLUT3, POLA1, POLA2, POLE, POLE2, POU4F1, PPIF, PPIG, PPIH, PPM1D, PPM1L, PPP1R12B, PPP1R15B, PPP1R3E, PPP4R3A, PRADC1, PREX1, PRIM1, PRIM2, PRIMPOL, PRKAG2, PRKD3, PRKDC, PRKX, PRPS2, PRR3, PSIP1, PTAR1, PTPRF, PUDP, PVR, PXYLP1, PYGO2, QDPR, RAB11FIP2, RAB27A, RAB3IP, RABIF, RAD1, RAD18, RAD51, RAD51AP1, RAD51C, RAD54L, RAD9B, RADIL, RAE1, RALGAPA2, RASGEF1B, RASSF8, RAVER2, RBBP4, RBBP7, RBFA, RBL1, RBM10, RBM17, RCAN1, RCBTB1, RECQL4, REV1, REV3L, RFC1, RFC2, RFC3, RFC5, RFLNB, RFWD3, RFX2, RIF1, RIMS3, RNF144A, RNF167, RNPS1, RPA1, RPA2, RPA3, RPN2, RPRD1B, RRM1, RRM2, RTTN, S100PBP, SAAL1, SART3, SBDS, SCAPER, SCCPDH, SCG3, SCN5A, SCN8A, SDC1, SEC23B, SECISBP2, SEMA3F, SETMAR, SFMBT1, SFXN1, SH2D1B, SH3GL3, SH3PXD2B, SHISA8, SHMT1, SHTN1, SIAH1, SIMC1, SIRPA, SIRT1, SKP2, SLC10A7, SLC11A2, SLC12A2, SLC13A4, SLC16A6, SLC16A9, SLC25A21-AS1, SLC25A28, SLC25A40, SLC25A42, SLC2A13, SLC2A4RG, SLC2A6, SLC30A4, SLC35B2, SLC35D4, SLC37A2, SLC39A8, SLC44A1, SMARCC2, SMC2, SMC3, SMC5, SMC6, SMCO4, SNRNP27, SNX24, SNX5, SOCS3, SORBS3, SP1, SP2, SP3, SPART, SPECC1, SPIN1, SPPL2A, SRD5A1, SREK1, SRSF10, SRSF6, SSX1, SSX3, ST3GAL4, STAG2, STAM, STMN1, STPG1, STS, STX17, SUCLG2, SULT4A1, SUPT16H, SUPT6H, SUPV3L1, SUZ12, SYCE2, SYK, SYNE2, SYNE3, TAF3, TAF4B, TAF5L, TASP1, TBC1D1, TBXA2R, TCF19, TCFL5, TCP11L1, TEDC2, TFCP2L1, TFDP1, TFEB, THAP7, THUMPD1, THY1, TIMP3, TLCD1, TLCD4, TM7SF3, TMEM106C, TMEM107, TMEM117, TMEM143, TMEM209, TMEM54, TMOD2, TMTC4, TMX4, TOE1, TONSL, TOPBP1, TP53I11, TP63, TPD52, TPGS2, TRA2B, TRIM37, TRIO, TSPAN3, TSPAN9, TTI1, TUBGCP3, TULP3, TUSC3, TXLNG, TXNDC16, TYMS, UBA2, UBE2D2, UBE3C, UBE3D, UBIAD1, UFD1, UGGT1, UGT8, URB2, USP1, USP18, USP28, USP31, USP49, VAMP2, VAV2, VCF1, VEZF1, VOPP1, VPS29, VRK1, WBP4, WDHD1, WDR41, WDR7, WWC2, WWOX, WWP1, XK, XNDC1N, XPNPEP1, XRCC5, XRCC6, YEATS4, YTHDF1, YWHAQ, ZBTB2, ZBTB21, ZBTB34, ZC3H10, ZDHHC2, ZDHHC20, ZDHHC4, ZEB2, ZFP1, ZGRF1, ZNF101, ZNF142, ZNF16, ZNF236, ZNF250, ZNF311, ZNF384, ZNF398, ZNF438, ZNF441, ZNF565, ZNF672, ZNF678, ZNF695, ZNF713, ZNF730, ZW10, ZWILCH, ZWINT
These are: Genes whose expression fluctuates during the cell cycle (pVal < 0.05) and peaks in early S (S1) in K562 Source: TableS2_CCExpression.xlsx.
Set name: PULVER_FOREY_CELLCYCLE_PEAKING_S1

633 genes: AARS1, AARS2, ABCB10, ABCC5, ACAD9, ACO2, ACOT7, ACTB, ADAM17, ADAM9, ADARB1, ADGRV1, ADRA1D, ADRM1, AFDN, AGO2, AGPAT2, AHCY, AKAP1, AKAP8, AKNA, ALDH1A2, AMMECR1L, AMOTL1, AMPD3, ANKFY1, ANKRD13A, ANKRD40, ANP32B, AP2A1, AP5S1, APOBEC3B, ARID1A, ARSG, ASAP1, ASAP2, ASF1B, ASH1L, ASH2L, ASNS, ASXL2, ATF6, ATG10, ATP1A3, ATPSCKMT, ATRIP, ATXN2L, B4GALT1, BCL7A, BEND3, BEX4, BLTP3A, BNIP1, BNIP3, C11orf96, C14orf93, C17orf75, C19orf48P, C1orf226, C21orf58, C5orf34, C6orf136, C8orf74, CAMK2D, CAMSAP1, CBFB, CBX5, CCDC150, CCDC22, CCDC34, CCDC43, CD164, CDCA4, CDCA5, CDCP1, CDK12, CDK4, CDK5RAP2, CDKN2D, CEBPB, CEBPG, CELF1, CENPL, CENPN, CENPO, CENPV, CEP128, CEP135, CEP295, CEP350, CGREF1, CHAC1, CHRAC1, CHST3, CHTOP, CIP2A, CKB, CLASRP, CLEC16A, CLIC4, CLN6, CLSTN1, CMC2, CMTM4, CNNM3, CNNM4, CNOT1, COLGALT1, CPAP, CPED1, CPNE2, CPOX, CPSF4, CPXM1, CR1L, CSE1L, CTC1, CTCF, CTCFL, CTIF, CXCL2, CXCL3, CYB5B, CZIB, DDIT4, DDX17, DDX23, DDX28, DEDD, DENND4B, DET1, DHCR7, DHRS13, DHRS2, DHRS3, DHRS7B, DHX30, DIAPH3, DLG1, DNAJB12, DNAJC6, DOLPP1, DST, DUSP12, DXO, DYNC2I2, DYRK1A, E2F6, ECE1, EDC4, EEF1A2, EEF2K, EHBP1, EIF2S3B, EIF3A, EIF3D, EIF4A3, ELAVL1, ELF4, ELOVL2, ELP6, EMC1, EMG1, EP300, EPB42, EPRS1, ERAL1, ERCC6L, ERI2, EXOSC10, EXT2, EXTL3, FAF1, FAF2, FAM124B, FAM20B, FAM234B, FANCC, FANCD2, FANCI, FARS2, FBN1, FBXL14, FBXO48, FBXO5, FKBPL, FKRP, FNTB, FOXM1, FYCO1, GAB3, GABPB1, GABPB2, GAMT, GARS1, GBA2, GBF1, GEMIN4, GGA3, GID8, GLA, GLB1L2, GLE1, GLYCTK, GMEB1, GMEB2, GNE, GPAT4, GPATCH8, GPHN, GPHRB, GPR55, GRIN1, GRK2, GRWD1, GTPBP3, H1-10, H1-2, H1-5, H2AC20, H2AC21, H2AC25, H2AZ1, H2BC12, H2BC15, H2BC4, H3-3B, H3-5, H3C14, H3C15, H3C4, H4C11, HADH, HASPIN, HAUS4, HAUS5, HAUS8, HCFC1, HCN2, HIRIP3, HMBS, HMGA1, HMGN2, HNRNPL, HNRNPLL, HPS4, HROB, HSPA9, HTRA2, HTRA3, IFT56, IKZF4, ILF3, IMMT, ING1, INIP, INO80, INSIG1, INTS2, INTS5, INTS6L, ITM2A, ITPRIP, IWS1, JADE1, JOSD1, JUND, KANSL1, KANSL3, KAT5, KAT6A, KAT8, KATNB1, KBTBD2, KEAP1, KIAA1328, KIF15, KIF24, KIF5B, KIR3DL3, KLF1, KLF9, KLHDC3, KPNB1, LDLRAD3, LIG1, LIN9, LINC01804, LMTK2, LPIN1, LRCH3, LRP8, LRR1, LRRC51, LRRC8D, LTBP1, LUC7L, MAN2A2, MAP3K1, MAPK11, MAPRE1, MARCHF6, MBLAC1, MDC1, MEA1, MEAF6, MED11, MELK, METTL1, METTL23, METTL25B, METTL3, MFN2, MGME1, MIB1, MICU2, MPHOSPH9, MRPL37, MRPS7, MSH5, MTFP1, MTFR2, MTHFD2, MTO1, MTOR, MUS81, MYB, MYBL2, MYO18A, MYRIP, NAT10, NCAPG2, NCAPH2, NCR1, NEIL3, NELFCD, NEMP1, NEMP2, NET1, NEURL4, NFATC2, NFYC, NGDN, NIPAL3, NOM1, NONO, NOP9, NRGN, NRSN2, NSD1, NSD2, NSUN4, NUDC, NUP107, NUP133, NUP153, NUP188, NUP205, NUP210, NUP42, NUP50, NUP88, OGDH, OPA3, OR2B6, ORMDL2, P2RX5-TAX1BP3, PAAF1, PABIR1, PABIR2, PAF1, PANK4, PATL1, PAX6, PBK, PBRM1, PCBD2, PCBP1, PCIF1, PCM1, PCNP, PCNT, PDZD8, PEG10, PEX11B, PGAM4, PGBD2, PHKA2, PHPT1, PI4KA, PIGO, PIGS, PIGU, PIK3CB, PIM1, PIP4P1, PLCH1, PLIN2, PLK4, POGZ, POLD1, POLDIP3, POLE3, POLQ, POLR3A, POLR3E, POMK, POP1, PPDPF, PPFIBP2, PPM1G, PPP1R14C, PPP2R3C, PPP5C, PPP6R3, PRKCQ, PRPF8, PRR14L, PRSS12, PRTFDC1, PSMA7, PSMC5, PSMD11, PSME3IP1, PTBP1, PTPN11, PTPRA, PUF60, PUM1, PXMP4, QSOX2, RAD23A, RAD54L2, RAF1, RALY, RANBP1, RAPGEF6, RASAL2, RAVER1, RBM15, RBM22, RBM23, RBM47, RBM6, RBPMS2, RCE1, REXO5, RFX1, RFX3, RGS12, RHD, RHOG, RIPOR3, RMDN3, RNASEH2A, RNF168, RNF213, RPS2, RPS5, RRAGA, RUNX1, SAE1, SASS6, SCAF8, SCAMP2, SCG5, SCMH1, SEL1L3, SEMA4D, SENP1, SEPTIN5, SETD1A, SF3A1, SF3A2, SF3B2, SF3B3, SH3BP4, SHCBP1, SHMT2, SKA1, SKA3, SLC17A7, SLC1A4, SLC1A5, SLC22A23, SLC22A5, SLC25A17, SLC25A5, SLC29A1, SLC37A4, SLC43A3, SLC48A1, SLC7A1, SMAD2, SMC1A, SMC4, SMG9, SMPD4, SNRNP200, SP8, SPC24, SPC25, SPIDR, SPOP, SPTB, SQLE, SRCAP, SRP68, SRRD, SRRM2, SRSF4, SRXN1, SSRP1, ST6GAL1, ST6GALNAC1, ST8SIA6, STAG1, STAT3, STIL, STK35, STX2, SUDS3, SUMO3, SUPT7L, SUSD1, SUV39H1, SZRD1, TAF1, TAF6L, TAL2, TANC2, TAPT1, TBC1D10B, TBP, TCF20, TDP2, TECR, TEDC1, TERF2, TFIP11, THAP11, THRAP3, TICRR, TIMELESS, TINF2, TK1, TLCD3B, TLE3, TMCO4, TMED1, TMEM14EP, TMEM175, TMEM203, TMEM237, TMEM39B, TMEM97, TMEM98, TMPO, TNFAIP3, TNFRSF1B, TNRC6C, TNS4, TRA2A, TRAIP, TRAK1, TRAK2, TRARG1, TRDMT1, TRIOBP, TRIP13, TRNAU1AP, TRRAP, TSTD2, TTC31, TTF2, TTLL4, TUBA1B, TUBA3C, TUBA4A, TUBB, TUBG1, TUBGCP4, TXNRD1, TYMSOS, UBAC1, UBBP4, UBE2I, UBE2M, UBE2T, UBR4, UNK, UQCC1, UQCC3, UROS, USP10, USP11, USP21, USP32, USP4, UTP25, VAPA, VPS13D, WASF1, WDR1, WDR54, WSB2, WSCD2, XPC, XPO6, XPO7, XRCC1, XRCC4, YWHAH, YY1AP1, ZBED4, ZBED5, ZBTB45, ZBTB5, ZFX, ZKSCAN2, ZNF239, ZNF274, ZNF331, ZNF592, ZNF598, ZNF619, ZNF627, ZNF653, ZNF689, ZNF740, ZNF764, ZNF784, ZRANB3
These are: Genes whose expression fluctuates during the cell cycle (pVal < 0.05) and peaks in late S (S2) in K562 Source: TableS2_CCExpression.xlsx.
Set name: PULVER_FOREY_CELLCYCLE_PEAKING_S2

543 genes: SEC11A, KIF2A, STK38, RBX1, H2AX, ZNF114, CTSV, ZNF543, AP1M1, TFDP1, GFM1, RPRD1B, TRUB2, GCC2, MAP7D1, EIF4EBP1, DZIP1, DVL1, ARHGDIA, LIN28A, DESI1, MAGEA9B, TEF, CHCHD3, RCE1, PHPT1, ALDH9A1, EGR1, GLT8D1, SZT2, DERL1, FKBP5, STARD8, MAPK8IP3, TCF15, LRP10, AMBRA1, RETREG2, CUTA, HIVEP2, ECHDC1, EMX1, AKAP13, NEK9, CPXCR1, NGRN, ARL15, ICAM5, OTUD7B, DEF6, SIL1, ZNF622, CCDC117, RHBDD1, BECN1, MRPS7, CPNE2, IER5, KBTBD6, TBC1D22A, RILP, SUN1, FAH, PDE7A, CISH, CTNNAL1, INPP5K, TOR1AIP2, ARID3C, CBFA2T3, RTL8C, UBE2D1, SPTSSA, PAXX, GALNT10, ANAPC7, TMEM68, ZNF439, YEATS4, KRTAP4-2, FADD, ARHGEF39, CETN3, ANKRD11, AUNIP, PAFAH1B2, GLI1, HSD17B11, APPBP2, TMEM41A, NCOA1, UPF2, DRG2, MRC2, RILPL2, KIAA1191, MLXIPL, STXBP1, ANO6, SHMT1, ATG2B, CRY1, DLX5, ARHGAP45, SLC12A9, BARX1, GYG1, FAM124B, BCL11A, FZR1, LRIG2, THAP12, ADIPOR2, DHX34, TIMM29, DOCK9, FRG1, PHOSPHO2, RPS6KA1, PARN, XK, POM121, BARD1, TMBIM6, KDM4A, ZNF267, KTN1, UNK, TRAK1, MRPS16, ZNF90, CKS2, SLC39A11, TBX4, MAFK, H3C7, VKORC1L1, PRDX2, COPS9, ZNF329, SH3GLB2, IFT88, CAPN10, OR2T5, COMMD7, MEF2C, MCFD2, VAPA, MIDN, PAGE5, ELK3, SLC16A5, AARSD1, MANBA, CREBL2, HIKESHI, TFAM, TGFBR3, ABHD11, TVP23B, CRTC3, HNRNPA3, MBNL1, BCKDK, MEST, PBX3, CR1L, DOK2, TMED5, HSBP1, RSKR, SZRD1, CEBPE, NAA11, OSBPL11, TK1, DUSP13B, ETNK2, HOMER1, STAG2, PHF20, NDUFC2, QTRT2, DENND4C, PMVK, MLEC, HSD17B8, MIER2, POFUT1, KMT2E, PFKM, GRAP2, MIB2, RANBP9, ZNF732, AGGF1, SSX1, SDF2, MRPL37, PINK1, NTAN1, GABRG3, SOD1, PKLR, FOXN4, SP140, PATZ1, NFYB, GOLPH3, HOXD3, DCLRE1A, EMC9, TCF4, DYNC2I1, DGKE, E4F1, NEU3, PHOX2A, ERP29, NCOA7, ANKS1A, RNF138, NUDT22, NCLN, FUS, CT45A5, LRRFIP2, CTSA, MRPL36, H3-3A, IL17RC, RNF11, CNN2, ERF, E2F2, SULT1A3, MRPL10, HSDL2, CAPG, TCF24, POLA1, MRFAP1L1, CSNK1G3, LMAN2L, SELENOI, GCLC, KLF15, DSG2, RALGAPB, ITPRIP, DFFB, PPP6C, LPGAT1, TM9SF3, BTN3A2, CALM2, SETD3, RNF19A, CPPED1, ZNF630, RSBN1, LHX3, MAPKAPK5, FBXO8, CCM2, DAPK1, CRY2, BCL6B, BET1L, ATF3, ARHGAP22, NEDD4L, PRR5, SIAH2, POGK, GPATCH3, PNMA1, STAU2, PCOLCE2, TAF13, ZNF577, BZW1, SSR1, TAB2, BRD3, ESYT2, CCNT2, RETSAT, WDHD1, INHBE, ZNF789, TJP1, CCHCR1, ZNF221, RASA2, AP4B1, SLC35H1, BCKDHA, EGLN2, CORO7, SNTA1, CSAG1, TRRAP, TCF12, PPP1R3E, TENT4A, TBXA2R, POLR3G, SELPLG, CENPH, ZNF607, LRPAP1, LMNA, TSPAN13, ZNF491, CHPT1, OSGIN2, VAC14, CHD7, NF2, BUB1, DAZAP1, OARD1, HOXB3, CAMKMT, GRK2, CCDC32, GALK1, SMARCA4, PDXK, AGPAT5, FAABTP, DNAJC9, RMDN3, PPCDC, UBE2D3, DCAF16, NR1D2, HNRNPU, ATG16L1, EIF2AK3, POR, PARS2, ZNF850, NDUFS3, JARID2, SMYD5, ZNF471, PPP1R15B, CSNK1G2, SPTB, FASTKD3, CCDC107, EBAG9, CHTOP, GAPVD1, TFDP3, UQCC5, ATP9B, CTSL, ZFYVE16, ANKRD13B, RNF115, CLCC1, ARSK, SHQ1, THEM6, NDUFA3, PPIL3, TNKS2, LCP1, EBF1, NKIRAS2, PI4KA, SMARCB1, FNDC3A, HEMK2, PSME2, HM13, FAM110A, TMEM39B, LMO4, SLC30A9, CDC42EP4, MTCL2, SCAMP2, SMARCC1, SHARPIN, SIVA1, TRAF2, RBBP7, GTPBP6, BLCAP, F11R, PEX10, NKAP, ALDH18A1, TULP1, PGAP2, JAG2, GJA3, TDRKH, AKR1C1, RAB7A, EMD, DGKQ, DCAF5, ADD1, PKIG, DPM3, RAB10, SLC33A2, GLOD4, GPATCH2L, ZNF430, SLC2A13, DDX5, JAGN1, ARF6, MCUB, COQ10A, GNB2, APOM, RAI1, COMMD5, HEMK1, SSBP2, WDFY1, SOCS2, TBL1X, RHAG, TIGD6, PAAF1, MEA1, DOCK6, POLL, NKX6-2, NEU1, ERN1, TRIM5, NEBL, DIABLO, ARAF, DNMT1, FLNC, NDUFB3, METTL5, ANHX, ZNF646, ASF1B, SNX1, NSUN6, POLD4, DHRS7B, DGUOK, MCAM, GRPEL1, RIOX1, CCSER2, TGOLN2, PDP2, METTL9, ODR4, SAC3D1, CNOT8, GDPD5, GYPE, PSME1, PHACTR2, TALDO1, ZFP36L1, PRPSAP1, TRNAU1AP, PSEN2, GALC, NADK2, AK2, KRT18, CORO1C, NPB, CDK2, C11orf71, SLC35B1, NIPSNAP2, HOXD13, RNF8, ISL2, H2AC18, GSTZ1, LRRC8B, CDC25A, BHLHA15, FIGLA, ADISSP, PSME3IP1, RPS6KL1, RFNG, GLRX3, GPR180, AXL, P4HA2, GMDS, PTP4A1, CAB39, CDK5RAP3, PCNP, STAT1, RAP1GAP, UQCC2, LHX8, RBCK1, FBXO45, ECE2, STOML1, CANX, COPZ1, RNF220, MON1B, DIPK2A, RGS16, RFX4, BLOC1S1, RHOH, DIS3L2, ARL5B, FBXL8, DGLUCY, COMMD6, LANCL2, CXorf38, C11orf24, ZNF846, EN2, BCL7A, SOX14, HNRNPF, KLF10, LAMTOR5, PHACTR4, CDK17, DDI2, DECR1, PHYKPL
These are: Genes whose depletion leads to accumulation of cells in G1/S (pVal < 0.05) in K562 Repogle et al., 2022 reanalyzed with Velocycle from Lederer et al., 2024 Source: TableS4_PerturbSeq.xlsx.
Set name: PULVER_FOREY_PERTURB_ACCUMULATION_G1_S

Publication: Pulver C et al., PMID 40555235
Datasets: GSE280595
Abstract: Transcription regulation during the cell cycle is crucial for ensuring genes are expressed at the right time and in the correct amounts, coordinating key processes like DNA replication, mitosis, and cell division. In our study,
